Organism: Homo sapiens
Source: Harmonizome dataset Carcinogenome Chemical Perturbation Carcinogenicity Signatures
Set type: small molecule perturbation
Association: gene-small molecule perturbation associations by differential expression of gene following small molecule perturbation
Measurement: gene expression by L1000 assay

Increased expression (23):
- ABCC5 (ATP binding cassette subfamily C member 5)
- MAMLD1 (mastermind like domain containing 1)
- LCN2 (lipocalin 2)
- DYNLT3 (dynein light chain Tctex-type 3)
- ANO1 (anoctamin 1)
- VPS28 (VPS28 subunit of ESCRT-I)
- GPATCH8 (G-patch domain containing 8)
- LAGE3 (L antigen family member 3)
- GPER1 (G protein-coupled estrogen receptor 1)
- CSK (C-terminal Src kinase)
- GNAI1 (G protein subunit alpha i1)
- MYLK (myosin light chain kinase)
- EPHA3 (EPH receptor A3)
- CCL2 (C-C motif chemokine ligand 2)
- MLLT11 (MLLT11 transcription factor 7 cofactor)
- CYCS (cytochrome c, somatic)
- BACE2 (beta-secretase 2)
- C2CD2 (C2 calcium dependent domain containing 2)
- ZKSCAN7 (zinc finger with KRAB and SCAN domains 7)
- MYBL2 (MYB proto-oncogene like 2)
- LYN (LYN proto-oncogene, Src family tyrosine kinase)
- TIAM1 (TIAM Rac1 associated GEF 1)
- PTPN1 (protein tyrosine phosphatase non-receptor type 1)

Decreased expression (24):
- CCNB2 (cyclin B2)
- DNM1L (dynamin 1L)
- SLC7A5 (solute carrier family 7 member 5)
- IARS2 (isoleucyl-tRNA synthetase 2, mitochondrial)
- DNAJA3 (DnaJ heat shock protein family (Hsp40) member A3)
- ENOPH1 (enolase-phosphatase 1)
- TARBP1 (tRNA guanosine 2 -O-methyltransferase TARBP1)
- PRPF4 (pre-mRNA splicing tri-snRNP complex factor PRPF4)
- MAP7 (microtubule associated protein 7)
- ITGAE (integrin subunit alpha E)
- TNFRSF21 (TNF receptor superfamily member 21)
- PPP2R3C (protein phosphatase 2 regulatory subunit B''gamma)
- RRP12 (ribosomal RNA processing 12 homolog)
- GDF15 (growth differentiation factor 15)
- GOLT1B (golgi transport 1B)
- RFC2 (replication factor C subunit 2)
- PDHX (pyruvate dehydrogenase complex component X)
- RBM15B (RNA binding motif protein 15B)
- TXNRD1 (thioredoxin reductase 1)
- LOC124907782 (dual specificity protein phosphatase 22)
- MAPK13 (mitogen-activated protein kinase 13)
- H2AB2 (H2A.B variant histone 2)
- SCAND1 (SCAN domain containing 1)
- FIS1 (fission, mitochondrial 1)

Set: CRCGN012_HEPG2_24H:J09
s,s'-1,4-dioxane-2,3-diyl o,o,o',o'-tetraethyl diphosphorodithioate 5.37 um perturbation at 24 h in HEPG2 (Carcinogenome)
